GSE130401 6 V 0 TRAMETINIB HUMAN
Homo sapiens, Enrichr library RummaGEO DrugPerturbations 2025

Study: GSE130401
Set type: genes differentially expressed after treatment with a drug or compound
Resource: https://rummageo.com/

Up-regulated or higher (703):
ZNF528, SLFN12, MOXD1, AKR1C2, SLC30A1, FASN, IFI44L, NIF3L1, ZNF596, NLGN1, LPL, PHLDA3, SNAP25, ZNF28, FDXR, MTURN, ST6GAL2, HEATR1, KIF26B, ZNF93, ADAMTSL1, HMGCR, TUSC3, ABLIM1, SLC8A1,
KAT6B, SERINC5, AK5, ALS2, TRIAP1, UBE2E3, ARSI, STOM, CERS4, PRSS23, NDC80, SH3KBP1, PLCB4, ACADVL, NEDD9, ATP4B, ZNF501, PIN4, FEM1C, PROX1, BNC2, CDC7, YAE1, MAP3K20, MYD88,
DNAJC9, HJURP, SRGAP1, RBM34, TENT5A, KCTD16, JUN, WWTR1, UNK, ANKS1B, ZNF521, PLSCR5, NRP1, PET100, EPHA2, JADE2, NECTIN4, SCN4A, EIF4G2, IGSF1, PDPK1, SH3BP4, H1-6, IGSF3, PDCD4,
DIS3L2, ANKEF1, PIK3R1, SLC35A3, LDHAL6A, ZBTB38, STARD13, ZNF578, TP53I3, PPIL1, CDH18, COQ8A, ACTA2, GSDMD, AJM1, HEG1, PCDH10, GRM8, SPARC, STK36, MPZ, ERICH3, TMA7, AMIGO2, LRFN5,
SULF2, CHD6, VAT1L, POTEM, FBXL13, GJA1, SCIN, SDCCAG8, HECTD1, IFITM3, SEPTIN2, GALNT6, TNRC18, SATB2, POLH, CALML3, PIP5KL1, SEL1L3, ADGRL3, BECN1, ISCU, CCDC191, LCLAT1, PAK1IP1, PLEKHA3,
BBC3, REG3G, LMNB2, LYPD6B, CDH6, PER3, RAB27A, ADSS2, BMPR1B, NACC2, TESPA1, ACER3, WNT5A, YAP1, SOS1, RBPMS, IKBKB, SYT14, SPATA13, TOPORS, DDB2, CCDC43, EDA2R, CDH11, TRPA1,
TEAD3, TRIM44, EMB, ASCC3, MMP2, CRYZ, ZNF684, CAVIN2, PGPEP1L, CNTNAP2, MASTL, IRS1, CYBRD1, TEX2, ZNF585B, PPM1D, ABCB6, PLTP, STOX2, GPD2, OR4F21, CEP112, STXBP5L, TRPM3, S100A10,
TNFRSF10B, SLC39A7, FBN1, POPDC3, OSBPL9, MYO1D, EIF2AK3, SKIC2, NOPCHAP1, NDUFAF6, GPRC5A, HDAC9, LAMC3, CCDC15, POPDC2, LYPD6, FRMD4A, IFIT2, RHBDF1, GPR176, CLDN14, RNF19B, GDAP1, NEDD8, ADGRF4,
VWDE, ERAP1, PTPRQ, OSBPL3, SOX5, PANK1, ZWINT, NIBAN1, ANO4, ENPP1, TOX, PSD3, ERLN, IL17RB, ZNF322, TMUB2, CARMIL1, DAPK1, RFX7, SCFD1, ZNF880, RAP2B, CENPN, SLC35D1, SUSD5,
MAPK13, MBD3L1, POPDC1, NCAPG, GREM1, MFF, ARRDC4, EHBP1, PRNP, ZKSCAN2, ASDURF, INPP4B, CAPN2, FBXO32, NUDT7, ANKRD44, EPAS1, BRD2, CAMK1, USP40, CRYGC, KIDINS220, E2F7, ZNF485, DIPK2A,
CDC5L, TYMS, GSX2, TGFBR3, ZNF850, GAA, TIGAR, TLK1, ZNF658, SEMA3B, PLCL2, CPA4, NTN3, ZNF713, RARS1, ADAMTS9, ADGRG6, EPC1, C6orf89, H4C15, LNX1, BZW1, ARHGAP36, TMEM80, ZNF813,
KANSL1L, SERTAD4, HNRNPH1, CHD8, CACNG4, COPS8, TMEM230, PIDD1, NUP153, CA5A, FRY, PLCH1, WDR75, ZFP69B, CLSPN, FGF5, TMEM200A, ANKRD20A1, ZKSCAN7, RHOBTB1, GADD45A, BAX, AHNAK, LCAT, SESN2,
OBSCN, FBXO22, RPS27L, CFAP57, TMSB4X, ARV1, NUDT16, APBA1, DHRS2, POTEH, ZNF350, AP1M2, BEX3, ARSL, FABP4, AKR1C3, PCNA, VIPR2, NAP1L3, PTPN14, SLC40A1, LYST, IFIT3, NRCAM, PCDHB8,
ZNF235, JAKMIP3, PMEPA1, HERC1, ITPRIPL2, PITPNM1, SEMA6A, DUSP28, METTL8, VEPH1, DOCK10, FANCI, GABRA2, SERPINB1, CTTN, HSPE1, DUSP10, ZMAT3, SSR1, CUL7, WASF1, MED23, RIPK1, TIMM21, UTP20,
PGBD2, TAF11, SYDE2, TET3, CASP8, MAP2K6, HMGA2, CFAP91, PMP22, CADPS, FSTL1, LIN9, DNAJB2, CDH10, SLF2, FN1, SMYD3, LRRC53, STAT1, ZNF600, COL6A6, JAK1, DDX42, ZNF846, RAI2,
KRT18, POLD3, PABPN1, C8orf48, POLR1D, IFI16, SPTBN1, COCH, PRKRA, GRID2, RYR3, CLU, NADSYN1, LIF, PM20D1, IL13RA1, TRIM24, RPL36AL, PCDHB11, ITGB5, BRCC3, LRRC45, TRIM38, CIRSR, EML1,
MAML2, MTARC2, DDAH1, WARS2, SESN1, SRSF6, TTF1, HIVEP1, NREP, ACSBG1, IMPG2, TMEM144, CHURC1, SLC35G2, CYBC1, OLFM3, HAS2, GDF15, AIDA, DUSP2, TMT1A, MDFIC, ZNF667, LRP1B, LRRN3,
INPP5D, JPH4, ASXL3, CHSY3, SIPA1L2, PPP2R2B, TTR, MAN2A1, UTP25, ROBO2, RPS6KC1, PCLO, HMGCS1, FDFT1, PDE4B, HSDL2, CAPN10, HEATR5A, XPC, PALLD, MYOF, SAMD4A, NUBPL, ISYNA1, SF3B1,
CAVIN1, SS18, BRD8, MPG, PCDHGA5, STK11IP, DDX5, AMOTL2, PRR22, ERICH5, CCDC93, ATXN1, ORAI3, C14orf39, ERBB4, PHLDB2, KCTD18, LRRTM2, RABL3, LPP, SPATS2L, VARS2, TP53BP2, PTPRM, RETSAT,
RAB3IP, PCDHGA11, DRAM1, SERPINE1, SMIM29, ANXA1, EPHA5, POTEI, DNAH7, SIN3A, ATOSB, SRP14, TRIP12, EFCAB6, AKAP9, SMIM10L1, MSX2, CSF1, HSPA4L, RNF213, ING5, OLFML3, PLPP1, PYGL, KCNQ5,
TFB2M, ASB1, EZHIP, IFT70A, MTIF2, IFT70B, B3GALNT1, BEX2, LMO7, CDC42EP3, PREPL, UGP2, MARK1, DTX3L, ZNF692, TEX9, SEMA3C, PCDHGA10, SLC12A4, WWC3, FBXW7, KCNMA1, CCDC85A, KALRN, METAP1D,
MDM2, CCDC18, MKI67, DISP1, CLIC2, GASK1B, LEPROT, ZNF761, MATN2, WNT3, VCAN, FAM13C, ZNF75A, RAMP1, COL6A3, TBC1D22B, DST, EDN2, SPAG16, TMEM17, MFGE8, MYO1B, KIF13A, NPPA, CFAP65,
HNRNPA3, CPVL, MCUR1, PTHLH, EDDM13, HSPD1, B3GALNT2, ZNF827, ID4, H2AJ, NVL, TFEC, SP140L, RAD51C, ORMDL1, DIO2, FOXO3B, TTF2, FAM133A, CRIM1, FAM111A, PLCXD2, TRAK2, PTPRN, ZNF722,
ZNF239, ELOVL6, RFESD, CHRM3, SH3D19, CHST15, LDLRAD4, ZNF184, VGLL3, NFYA, SH3BP5, TRIM9, BTG2, SLC4A8, INKA2, FMN1, FBLN2, PRKD1, SNN, SCN2A, ZNF318, ZNF766, ZNF672, ZNF665, NUP35,
COMMD3-BMI1, ARL16, CDPF1, C6orf62, HSPB8, TOMM6, CFAP144, ANGPT1, CCDC80, ZNF701, RUNX1, MMP12, NOL11, NOSTRIN, NHLH2, NTPCR, QTGAL, AMOT, CLN8, ZNF669, CFAP44, E2F8, IRF9, MFSD6, LAYN,
FOXC1, CYP20A1, HTR4, ACOX2, HIBCH, STK32B, CYSLTR2, FTCDNL1, PTN, MRPL32, CD59, TOMM20, PCDH9, PIGW, ANAPC13, NCOA2, UBR2, ENC1, C1QTNF1, FSAF1, PALM2AKAP2, KLF14, SMYD2, TP53INP1, COL1A1,
PLK2, SRPX, TTC12, COL3A1, GPX8, RYR2, CCDC121, PLS3, PCDH7, FLRT3, PRKCSH, ANK3, ST8SIA1, ZSCAN16, MTARC1, PPP3CA, SLC5A7, IKBIP, UBXN8, NAB1, APH1B, AHNAK2, FHAD1, LRRC4C, UTRN,
MTR, BOLA2B, ZNF85, GABRG1, NUAK1, ARC, BTBD19, GMNN, ENPEP, TRPC1, NEMP2, FBXO38, EXO1, ACER2, SP100, BRPF3, SPDYE16, OSBPL11, PPL, ZNF486, STC2, RPS6KA5, NUP107, JAG1, SLC38A4,
CCDC77, FAM169A, NUSAP1

Down-regulated or lower (880):
ELAVL3, HIPK3, TESK2, AGTR1, IGDCC4, TPM3, APP, BIN1, BTBD7, SCD5, MMS19, CACYBP, DCAF4, TDP1, OSR1, C14orf132, FAM124A, CD9, CHAC1, PIP4K2B, RNASEL, SVIL, NCS1, LINGO1, PIGC,
PLEKHF2, NCAPD3, ZNF687, CAPN6, VIPAS39, KRTCAP2, MARCHF11, GFY, TADA2B, NOL4L, TBCEL-TECTA, TMEM130, IRS2, WNK2, SETDB1, TREX1, ESRRG, NECTIN2, SHF, IL17RD, NOP2, AKR1A1, BNIP1, FRAT1, MICOS10,
CASTOR2, PPP1R13B, PITRM1, ATP5MF-PTCD1, ACBD6, CEBPB, RTN3, FGFR1, LARP1, TRNP1, COPZ2, TESC, ADAR, CHST8, BDH1, SSTR2, CORO1C, CAMKK1, EIF2B2, SAP30, CBLN2, RFX2, CHADL, CAMK2G, HDHD3,
PEX11B, SYT12, ASXL1, UBE2O, AGAP3, IFT43, FBXO42, BCL2L13, MMP15, PTGES3, ISG20L2, DUSP12, ATRNL1, NBPF15, ADAMTS1, TVP23A, EFNA2, BACH2, RAP1GAP, SLC10A4, PM20D2, NFKBIA, GALNT17, PAQR5, DCX,
NUP210, RHBDL3, NGFR, RBBP5, ABCD4, RPRD2, FNBP1, NCKAP5L, PPEF1, ATP2B3, MESP2, PDIA5, GDF11, GET1, CYP2U1, TOR3A, PTPMT1, CHST11, ZNF792, VPS26B, PLCG2, L1CAM, NUP210L, TUBA1C, H2BC21,
GON4L, SNTB1, RNASE3, N4BP3, CDH2, RET, FAM131B, CHPT1, GFRA1, CCDC136, RNF41, DOK5, KIF26A, GPR107, BNIP3, SEMA3F, C3orf70, TMED8, STRA6, THEMIS2, NPDC1, PRSS12, MPZL1, ARHGEF11, CBL,
ATP1B3, SLC25A44, PRPH2, PGAP4, CACNG7, UBE2E1, ESPL1, SLC50A1, POGLUT2, FAM78A, APLP2, PIGH, ARL4D, ARHGAP45, PRUNE2, ALDH9A1, SLC39A1, PTPRU, GOLPH3L, ACTN1, GOLGA6L10, GLIPR2, LYSMD2, ASL, MMACHC,
MYRIP, VANGL2, ANKS6, SEC24D, CHRNB4, EPHA8, GARS1, GABPB2, CRB2, REPS1, ZNRF3, LAMTOR2, KCNH2, H2AC20, NEFL, PALS2, DUSP9, CERS1, FUBP3, EAF1, RTN4R, ARPC5, HERC4, MAP6, SRGAP2,
CREB3L4, EPB41, MACROD1, RTN1, FRMPD1, NEUROD1, RNPEP, TOP6BL, MNX1, GLUL, SLC2A3, FBXW11, PHOX2B, CD24, TTL, RCOR1, GSTA4, DUSP4, SLC7A8, NUAK2, CITED4, TMEM183A, RFLNA, RAX, PYDC1,
ELOA, PLCXD1, SRR, COL16A1, MAFF, MCL1, MZT1, ARG2, EIF2AK1, TMEM9, RAB6C, CLYBL, CUX2, VEGFC, B4GALT3, TCF20, CCNF, PALMD, SRD5A1, FXR2, UBE2T, SNX27, PSMD4, ASB13, GATAD2B,
SLC7A1, PRCC, CYP1A1, NDRG4, IGSF9B, GYG1, MAB21L1, NKX6-3, TSC22D3, FOXN3, ALDH18A1, EMC1, COL24A1, KDM3B, CERS2, KIFC3, NTRK3, MTLN, NOTUM, NUMB, TOMM40L, ADAMTS4, NEURL1, RORA, PTPRF,
MINDY1, GAS6, SDK2, GREB1, TAFA5, PRKAR2A, USP18, TTC39A, GRID1, XPO6, STAC, SMTNL2, DDC, CHODL, FAM20C, PDGFRB, TMEM150C, SLIT3, ATP2A2, USP3, NSG1, PMS2, MAP3K1, DPYSL3, LNP1,
INF2, VTI1B, TMEM273, FBN2, LRP5, VPS72, SLC43A1, TMCC2, BEND4, ARHGEF28, CBFB, WLS, EPOP, COLGALT2, EGLN3, LPAR1, PALM3, PALD1, RTN4IP1, FGF13, PSMC1, DLST, SLC29A4, CRABP2, TELO2,
ANKRD46, ANK2, FARP1, ENPP2, CASZ1, KBTBD11, SLC39A9, MLLT11, IL27RA, ALDOC, METTL2B, H4C15, MOGAT3, IST1, SEC61G, CNOT11, YY1AP1, ABHD14B, CDC42EP4, RBM20, IPO9, TTC39C, LGALSL, KLF13, EIF4EBP2,
ATP6V1C2, BEND7, FAM131A, NELFCD, EBPL, RPS6KL1, BRI3BP, UNC5C, USF1, PRPF3, CCDC88B, STK10, POMK, PPARGC1B, HDGF, DCAF12L2, TRAFD1, FOXD1, KDM1A, ACVR1B, FBXO8, TAGLN2, TRIM47, AK4, SLC6A6,
GPR3, KCNK1, BAZ2A, ALK, TFAP2B, IGDCC3, WDR33, SDHC, DEDD2, SHISA8, FAM53C, NES, GSPT1, TIPARP, RIMBP3, BCL9, SV2C, ATP8B2, AHSA1, CDC42SE1, SLC2A1, PFDN2, H3C13, C2orf72, FAM222A,
RAD23B, ETV3, POFUT1, MEAF6, TTC8, NTN4, MIA3, FAM162A, COL1A2, KIF21B, RNF130, DDN, ST6GALNAC6, MOGS, RUMY3, CD163L1, TP73, OLFM1, PLAC9, NHSL2, MID1IP1, MRPL9, KCNH1, ZNF609, BCL2L1,
ARK2C, MAB21L2, PEX19, KLHL13, ZNF367, TMEM108, GRPEL1, SLCO4A1, CELF3, CXCR4, CRLF1, C1orf54, KIF17, MTFR1, CARD16, TMCO1, SPRY4, PHLDA1, ITPRIP, SHC1, OGDHL, MFSD2A, DENND3, LIN52, MICB,
STC1, DUSP5, NBAS, SLCO5A1, YEATS2, KIAA1614, PMPCA, AFAP1, SIX1, TMOD2, NHSL3, ADCY7, FOXK1, MTFR1L, SKIDA1, TSPAN9, JSRP1, TMED10, YBX2, HMX2, NFASC, DCN, NPTX2, SYT2, FAM234B,
TNS1, EPB41L4B, DHTKD1, SDC2, SSH1, CKS1B, EEF1A2, AREL1, PKP1, ILF2, DEDD, ZNF518B, TMEM81, UBE2E2, RIMS4, HOOK2, PIP5K1A, CSNK2A2, CDKN2D, ARF4, COLEC12, ST3GAL6, POGK, PEAR1, VAPA,
NTRK1, CCDC177, LRRN1, ARHGEF25, ST8SIA2, TLL2, LIX1L, PLXNA2, RUNDC3B, ADGRB3, EIF2S1, RIMS3, CTBP2, EPB41L2, ARHGEF2, H1-0, SPTBN2, UBE4B, KYAT1, MAP6D1, B3GNT4, ZNF395, SNW1, RCCD1, ALKBH2,
TUBA1A, HS3ST6, SALL4, SOX13, PFDN4, ARHGAP35, FBXO45, PSEN1, VLDLR, ITGA5, BRSK1, RABEPK, LYSMD1, WFIKKN2, RFLNB, SEMA7A, MTCH2, NFXL1, SPSB4, RAB11FIP4, KDELR1, KDELR2, TMC6, SPRED2, RNF34,
EXT2, C1orf56, RAP1GDS1, RSAD1, HPCAL4, CNTFR, FAM163A, RDH11, DUSP6, STXBP1, JAKMIP1, LFNG, EPN2, CPOX, CYRIA, ALPL, SNAPC3, APBB1, ISCA2, ETNK2, QSOX2, COL14A1, SLC2A8, WDR86, SLC25A33,
RBM8A, MRPS14, EMP2, CCNI, EEF2K, STAMBPL1, EBF1, DDX4, NBPF10, ENSA, LMTK1, LSM6, TAL2, ABHD17B, KIF5A, SCUBE1, PPIE, EPHB3, AANAT, XPNPEP1, CDX1, DGKG, RP9, RAB6B, SOCS4,
ARHGAP9, ARHGAP26, WASF3, DNM1, ISL1, SEPHS1, ARHGAP19, CRLS1, POMT2, ALKBH1, ZSCAN21, TMEM119, CHD1L, MTHFD2, TAC4, ABL2, ZNF410, TSPAN13, GRAMD4, CLEC14A, TADA1, IARS1, PRDX5, CORIN, DSTYK,
SLC16A2, PLSCR1, CEP85, AKAP8L, NRIP3, YARS1, VEGFA, ASNS, GPR50, NCSTN, CPAMD8, NXN, LTAP1, ARHGDIG, WDR31, HLA-C, PDE2A, TEX19, KREMEN1, ZBTB46, BCOR, PPP1R15B, PTP4A3, C1QL4, ACTR3B,
ATP1A3, DMRTA2, SPRY2, RGS16, STAT5B, DDIT4, CYP27C1, CAV2, IGFBPL1, CDK8, HEY1, OAZ2, HR, RIOX1, PLCB2, SLIRP, PLEKHO1, KCNS3, NLGN4X, HMCN2, PDE1A, ETV4, COPA, SDK1, MPZ,
SEMA5B, CITED1, NSD2, FNDC5, RFX5, GNG2, LGI2, NCCRP1, ANGEL1, KIF20B, INA, UBE2Q1, SCN1B, PRUNE1, IL4R, PLXND1, SLC33A2, PDZD4, DOC2B, NARS2, TNFAIP2, MYLK, CCDC85C, KIF1A, SLPI,
CDS2, PLEKHG5, SYN2, PPM1M, AHRR, PRRT4, UCK2, TFRC, H2AC19, CRB1, ISOC1, XK, DLGAP2, SPTAN1, ZNF423, ITM2A, SNCG, KDM5B, DOC2A, ELP2, SLC25A25, TBX3, MYO18A, ERH, HTR7,
MICOS10-NBL1, METTL25B, PIK3C2B, CHTOP, GPR161, DLL3, ST6GAL1, TDRKH, PLXNA4, IFFO2, NOTCH2NLB, OXNAD1, BRSK2, ARHGEF16, UBE2K, DCAF5, EFHD1, CRKL, FLAD1, FHL2, STMN2, PHYHIPL, IGSF8, NKX6-1, TIMP4,
RNF216, KCTD8, NPL, GAGE12G, DENND5A, LRCH3, CAMSAP3, CNKSR3, CHRNA3, DENND4B, ASS1, CLCN4, MIDEAS, CCDC71L, METTL13, PREX1, SFXN3, MAP2K1, GLDC, LRRC4B, NR4A1, ARHGEF9, LPAR3, MED30, PPFIBP2,
HCN1, RCOR2, MYCN, LDHA, SREBF1, ETV5, ST3GAL5, ABCB1, OPRD1, DTX4, GEMIN7, GART, TSEN15, VGLL4, ADCY1, RIMBP2, UQCRC2, ENO2, RAD54L2, YPEL4, DLGAP3, DARS2, COL28A1, HOMER2, MEX3B,
PPP1R26, EXD2, MEF2D, HSD11B2, EMILIN3, SLC16A10, CATSPER1, RIMBP3C, MSTO1, EFNA3, FCF1, DUSP7, RAB11FIP5, PACC1, GALC, IGF1R, OLFM2, SMAD4, CDCA7L, KIF1B, FAM78B, MAPK8IP3, TMEM64, SLC9D1, FAM167A,
POLR3C, MAN1A1, SIRAL2, ATP8B3, TRIB3, SCN3B, SV2A, ADAM11, KLHDC10, HAP1, YBX3, EGFL7, UBN1, CSPG4, HMGCLL1, ABCA3, SAPCD2, TPRA1, APLF, ARL8A, FAM174B, PPOX, ITGA9, CCDC88C, NKX3-1,
PCSK6, ASIC1, PPP3CC, DHRS7B, NEK9, HAX1, DCAF8L1, POU3F3, MYOG, SHC3, ADCYAP1R1, OTUD7B, DLL1, HMX3, TP53I11, SLX4, ARRB1, NATD1, MRPL24, ALDH6A1, CIPC, BARX1, PCBP4, ATF4, TIMM23B,
SYT9, TFG, ASTN2, TMEM41A, TARS2
